Organism: Rattus norvegicus
Source: Enrichr library TG GATES 2020
Set type: genes differentially expressed in rat or human cells and tissues after a compound
Resource: https://toxico.nibiohn.go.jp/english/

Genes (108):
- Acat2 (acetyl-CoA acetyltransferase 2)
- Acss2 (acyl-CoA synthetase short-chain family member 2)
- Acyp2 (acylphosphatase 2)
- Adora2b (adenosine A2B receptor)
- Ahsp (alpha hemoglobin stabilizing protein)
- Alox15 (arachidonate 15-lipoxygenase)
- Als2cl (ALS2 C-terminal like)
- Aox1 (aldehyde oxidase 1)
- Apbb3 (amyloid beta precursor protein binding family B member 3)
- Aplp1 (amyloid beta precursor like protein 1)
- Apoa4 (apolipoprotein A4)
- Arhgap11a (Rho GTPase activating protein 11A)
- Ccna2 (cyclin A2)
- Ccnb1 (cyclin B1)
- Ccnl2 (cyclin L2)
- Cdca3 (cell division cycle associated 3)
- Cdkl4 (cyclin-dependent kinase-like 4)
- Cdkn3 (cyclin-dependent kinase inhibitor 3)
- Cers6 (ceramide synthase 6)
- Cib2 (calcium and integrin binding family member 2)
- Crppa (CDP-L-ribitol pyrophosphorylase A)
- Csrp2 (cysteine and glycine-rich protein 2)
- Cyp26b1 (cytochrome P450, family 26, subfamily b, polypeptide 1)
- Cyp2d4 (cytochrome P450, family 2, subfamily d, polypeptide 4)
- Cyp51 (cytochrome P450, family 51)
- Ddit4 (DNA-damage-inducible transcript 4)
- Dnajb6 (DnaJ heat shock protein family (Hsp40) member B6)
- Dusp1 (dual specificity phosphatase 1)
- Ebna1bp2 (EBNA1 binding protein 2)
- Ect2 (epithelial cell transforming 2)
- Elavl1 (ELAV like RNA binding protein 1)
- Epcam (epithelial cell adhesion molecule)
- Erg28 (ergosterol biosynthesis 28 homolog)
- Extl1 (exostosin-like glycosyltransferase 1)
- Fabp2 (fatty acid binding protein 2)
- Fam13a (family with sequence similarity 13, member A)
- Fam151b (family with sequence similarity 151, member B)
- Fasn (fatty acid synthase)
- Fdxacb1 (ferredoxin-fold anticodon binding domain containing 1)
- Gramd4 (GRAM domain containing 4)
- Hamp (hepcidin antimicrobial peptide)
- Herc6 (HECT and RLD domain containing E3 ubiquitin protein ligase family member 6)
- Herpud1 (homocysteine inducible ER protein with ubiquitin like domain 1)
- Hmmr (hyaluronan-mediated motility receptor)
- Hnrnpa1 (heterogeneous nuclear ribonucleoprotein A1)
- Hsd17b7 (hydroxysteroid (17-beta) dehydrogenase 7)
- Idi1 (isopentenyl-diphosphate delta isomerase 1)
- Il33 (interleukin 33)
- Il6r (interleukin 6 receptor)
- Inhba (inhibin subunit beta A)
- Inpp1 (inositol polyphosphate-1-phosphatase)
- Ip6k2 (inositol hexakisphosphate kinase 2)
- Kiaa0232 (KIAA0232 homolog)
- Kif11 (kinesin family member 11)
- Kif20a (kinesin family member 20A)
- Kif22 (kinesin family member 22)
- Klf15 (KLF transcription factor 15)
- Klf3 (KLF transcription factor 3)
- Klrg1 (killer cell lectin like receptor G1)
- Knstrn (kinetochore-localized astrin/SPAG5 binding protein)
- Cdk1 (cyclin-dependent kinase 1)
- Lig4 (DNA ligase 4)
- LOC100912041 (uncharacterized LOC100912041)
- Lox (lysyl oxidase)
- Lss (lanosterol synthase)
- Lyz2 (lysozyme 2)
- Micu3 (mitochondrial calcium uptake 3)
- Nedd9 (neural precursor cell expressed, developmentally down-regulated 9)
- Nfe2 (nuclear factor, erythroid 2)
- Nim1k (NIM1 serine/threonine protein kinase)
- Nrip1 (nuclear receptor interacting protein 1)
- Olr59 (olfactory receptor 59)
- Osbpl3 (oxysterol binding protein-like 3)
- Otub2 (OTU deubiquitinase, ubiquitin aldehyde binding 2)
- Pabpn1 (poly(A) binding protein, nuclear 1)
- Pbk (PDZ binding kinase)
- Pcp4l1 (Purkinje cell protein 4-like 1)
- Pklr (pyruvate kinase L/R)
- Plaat3 (phospholipase A and acyltransferase 3)
- Pnisr (PNN interacting serine and arginine rich protein)
- Polg2 (DNA polymerase gamma 2, accessory subunit)
- Ppp1r14a (protein phosphatase 1, regulatory (inhibitor) subunit 14A)
- Prlr (prolactin receptor)
- Proser2 (proline and serine rich 2)
- Rbm39 (RNA binding motif protein 39)
- Rcor3 (REST corepressor 3)
- Rgs16 (regulator of G-protein signaling 16)
- Rnf125 (ring finger protein 125)
- Scd (stearoyl-CoA desaturase)
- Scrn1 (secernin 1)
- Serpina7 (serpin family A member 7)
- Sgk1 (serum/glucocorticoid regulated kinase 1)
- Slc22a8 (solute carrier family 22 member 8)
- Slc4a1 (solute carrier family 4 member 1 (Diego blood group))
- Sqle (squalene epoxidase)
- Srsf5 (serine and arginine rich splicing factor 5)
- Stbd1 (starch binding domain 1)
- Taf1d (TATA-box binding protein associated factor, RNA polymerase I subunit D)
- Tet2 (tet methylcytosine dioxygenase 2)
- Tiparp (TCDD-inducible poly(ADP-ribose) polymerase)
- Tnfaip2 (TNF alpha induced protein 2)
- Top2a (DNA topoisomerase II alpha)
- Trim25 (tripartite motif-containing 25)
- Ube2b (ubiquitin-conjugating enzyme E2B)
- Ube2c (ubiquitin-conjugating enzyme E2C)
- Usp2 (ubiquitin specific peptidase 2)
- Wfdc21 (WAP four-disulfide core domain 21)
- Xrn1 (5'-3' exoribonuclease 1)

Gene list: 3d CLT
